LJP006 SKBR3 3H-BI-2536-1.11
Homo sapiens, Enrichr library LINCS L1000 Chem Pert

Set type: genes differentially expressed after treatment with a drug or compound
Resource: https://clue.io/

Up-regulated or higher (84):
- ALDOC (aldolase, fructose-bisphosphate C)
- ANXA4 (annexin A4)
- AOC1 (amine oxidase copper containing 1)
- ATF5 (activating transcription factor 5)
- BIK (BCL2 interacting killer)
- BTG1 (BTG anti-proliferation factor 1)
- CASP3 (caspase 3)
- CAV1 (caveolin 1)
- CAV2 (caveolin 2)
- CDKN1A (cyclin dependent kinase inhibitor 1A)
- CDKN1C (cyclin dependent kinase inhibitor 1C)
- CFI (complement factor I)
- CIRBP (cold inducible RNA binding protein)
- CITED2 (Cbp/p300 interacting transactivator with ED-rich tail 2)
- CKB (creatine kinase B)
- CLCA1 (chloride channel accessory 1)
- CRELD2 (CRELD disulfide isomerase 2)
- DDX3Y (DEAD-box helicase 3 Y-linked)
- DMBT1 (deleted in malignant brain tumors 1)
- DNAJB1 (DnaJ heat shock protein family (Hsp40) member B1)
- DRC9 (dynein regulatory complex subunit 9)
- EPHB2 (EPH receptor B2)
- FEZ1 (fasciculation and elongation protein zeta 1)
- FOS (Fos proto-oncogene, AP-1 transcription factor subunit)
- FOSB (FosB proto-oncogene, AP-1 transcription factor subunit)
- FUCA1 (alpha-L-fucosidase 1)
- GALC (galactosylceramidase)
- GATA6 (GATA binding protein 6)
- GM2A (ganglioside GM2 activator)
- H1-2 (H1.2 linker histone, cluster member)
- H2AC6 (H2A clustered histone 6)
- H2BC12 (H2B clustered histone 12)
- H2BC12L (H2B clustered histone 12 like)
- H2BC5 (H2B clustered histone 5)
- H2BC6 (H2B clustered histone 6)
- H2BC7 (H2B clustered histone 7)
- H2BC8 (H2B clustered histone 8)
- H2BC9 (H2B clustered histone 9)
- H3C10 (H3 clustered histone 10)
- HEXIM1 (HEXIM P-TEFb complex subunit 1)
- HP (haptoglobin)
- HSPA1A (heat shock protein family A (Hsp70) member 1A)
- HSPA8 (heat shock protein family A (Hsp70) member 8)
- IFI6 (interferon alpha inducible protein 6)
- IFITM1 (interferon induced transmembrane protein 1)
- INSIG1 (insulin induced gene 1)
- ITM2C (integral membrane protein 2C)
- JUN (Jun proto-oncogene, AP-1 transcription factor subunit)
- KIFAP3 (kinesin associated protein 3)
- KLF4 (KLF transcription factor 4)
- LDLR (low density lipoprotein receptor)
- MAGEA3 (MAGE family member A3)
- MAGEA6 (MAGE family member A6)
- MAOA (monoamine oxidase A)
- ME1 (malic enzyme 1)
- MICB (MHC class I polypeptide-related sequence B)
- MLF1 (myeloid leukemia factor 1)
- MT1E (metallothionein 1E)
- MT1F (metallothionein 1F)
- MT1G (metallothionein 1G)
- MT1M (metallothionein 1M)
- NAT1 (N-acetyltransferase 1)
- NEBL (nebulette)
- NEU1 (neuraminidase 1)
- NFIL3 (nuclear factor, interleukin 3 regulated)
- NMU (neuromedin U)
- NPTX2 (neuronal pentraxin 2)
- NRIP1 (nuclear receptor interacting protein 1)
- NT5E (5'-nucleotidase ecto)
- PLAAT3 (phospholipase A and acyltransferase 3)
- PRAME (PRAME nuclear receptor transcriptional regulator)
- PRKAR2B (protein kinase cAMP-dependent type II regulatory subunit beta)
- PSPH (phosphoserine phosphatase)
- PTPN6 (protein tyrosine phosphatase non-receptor type 6)
- RAMP1 (receptor activity modifying protein 1)
- RBP1 (retinol binding protein 1)
- RHOB (ras homolog family member B)
- SAT1 (spermidine/spermine N1-acetyltransferase 1)
- SERPINE2 (serpin family E member 2)
- SIK1 (salt inducible kinase 1)
- SNHG32 (small nucleolar RNA host gene 32)
- SRPX (sushi repeat containing protein X-linked)
- TIPARP (TCDD inducible poly(ADP-ribose) polymerase)
- UCP2 (uncoupling protein 2)

Down-regulated or lower (54):
- PROM1 (prominin 1)
- LIMCH1 (LIM and calponin homology domains 1)
- CXCL5 (C-X-C motif chemokine ligand 5)
- KEAP1 (kelch like ECH associated protein 1)
- EGFR (epidermal growth factor receptor)
- PHF10 (PHD finger protein 10)
- TCF4 (transcription factor 4)
- TFPI2 (tissue factor pathway inhibitor 2)
- OPN3 (opsin 3)
- TM4SF1 (transmembrane 4 L six family member 1)
- SLK (STE20 like kinase)
- TARP (TCR gamma alternate reading frame protein)
- SIRPA (signal regulatory protein alpha)
- S100A2 (S100 calcium binding protein A2)
- CCL2 (C-C motif chemokine ligand 2)
- LHFPL6 (LHFPL tetraspan subfamily member 6)
- GUCY1A1 (guanylate cyclase 1 soluble subunit alpha 1)
- XIST (X inactive specific transcript)
- ZDHHC6 (zDHHC palmitoyltransferase 6)
- C2CD2 (C2 calcium dependent domain containing 2)
- ABLIM1 (actin binding LIM protein 1)
- TACSTD2 (tumor associated calcium signal transducer 2)
- WDR82 (WD repeat domain 82)
- ANGPT1 (angiopoietin 1)
- HES1 (hes family bHLH transcription factor 1)
- MMP9 (matrix metallopeptidase 9)
- NUP62 (nucleoporin 62)
- CRABP2 (cellular retinoic acid binding protein 2)
- C1orf116 (chromosome 1 open reading frame 116)
- GABRP (gamma-aminobutyric acid type A receptor subunit pi)
- EIF5A (eukaryotic translation initiation factor 5A)
- ADIRF (adipogenesis regulatory factor)
- KRT14 (keratin 14)
- MGP (matrix Gla protein)
- ADGRL2 (adhesion G protein-coupled receptor L2)
- LAMB3 (laminin subunit beta 3)
- SPARC (secreted protein acidic and cysteine rich)
- XBP1 (X-box binding protein 1)
- KRT7 (keratin 7)
- PARP2 (poly(ADP-ribose) polymerase 2)
- RHBDF1 (rhomboid 5 homolog 1)
- CSTA (cystatin A)
- BMP2 (bone morphogenetic protein 2)
- PLCB1 (phospholipase C beta 1)
- TRIB3 (tribbles pseudokinase 3)
- SUV39H1 (SUV39H1 histone lysine methyltransferase)
- RRS1 (regulator of ribosome synthesis 1)
- ARHGEF2 (Rho/Rac guanine nucleotide exchange factor 2)
- KRT17 (keratin 17)
- CCN3 (cellular communication network factor 3)
- NTRK2 (neurotrophic receptor tyrosine kinase 2)
- NFIB (nuclear factor I B)
- ID4 (inhibitor of DNA binding 4)
- GPM6B (glycoprotein M6B)
